PIK3CA_druginhibition_57_GSE17785
Homo sapiens, Enrichr library Kinase Perturbations from GEO

Study: GSE17785
Set type: genes differentially expressed after knockdown, knockout, mutation or overexpression of the named gene
Resource: http://www.ncbi.nlm.nih.gov/geo/

Up-regulated or higher (300):
GPRC5A, NPFF, FAM107B, TSC1, ZNF548, PTK2, TMEM43, NPM1, LURAP1L, YPEL5, CREB3L2, UBL3, ATF4, SLC38A7, NFKBIA, CEP19, ATG14, ERBB3, PCBP1-AS1, ITPRIP, UBAC2, GAREM1, KHDRBS1, FAM24A, GREM2,
TBC1D9, REXO2, TLR10, DOP1A, PRKAB2, DKFZP586I1420, MICU1, PHF21A, RNF139, CSDE1, C2CD2, CCNY, ABL1, GAB2, CNNM3, UBXN7, TP53INP2, BSDC1, ABL2, DDR1, DDB1, RALGDS, CD59, VGLL4, ARHGEF28,
WDR45, CD276, TCTN3, SOX13, BTG3, TMEM258, CD63, NDFIP1, PIK3CA, PAIP2, UBE2Q2P16, STARD3, PRR15, WBP1L, KLHDC3, FAM24B, ARHGAP42, UBE2E3, VNN1, BACE2, ZNF669, PXDN, EIF4EBP2, CEP68, FBXO30,
PARP4, RALBP1, ATXN1L, IL17RE, TNFSF10, PTGFRN, CYP39A1, TTYH2, MCU, RNF39, ILF3, ZDHHC7, FBLN2, AOPEP, ANHX, NCOA4, RAB11FIP2, LIN9, TBC1D4, RPS26, KLHDC2, SLC26A11, AFAP1, ZNF565, WEE1,
ZNF212, MRI1, SREBF2, AP2M1, CTSB, LAMB3, COL7A1, YPEL1, LBH, EPS8, BRPF1, SULT1A1, KIF3C, CRAMP1, MOSMO, TCF7L2, CSNK2A2, RNASE4, MACROH2A1, THRB, PRR16, CLEC12B, P3H1, TTF1, CDIPT,
ZFAS1, CREBL2, MPHOSPH8, RNF19B, STAU1, WDR48, MARCHF5, THAP9-AS1, IFT22, APOLD1, AKAP1, SPSB3, CSNK2B, AASS, COL5A2, ZFTRAF1, ZFYVE27, MIA3, PROX1, MMGT1, MXI1, ATOSA, LTBP1, PRSS12, LOC100507487,
RNF44, ANKRA2, RSAD1, CREBRF, SLC31A2, PPP1R3E, STK17A, ROBO3, ZBED1, ADGRA1, LINC01000, PTPN14, TFDP2, TULP3, CDK4, BASP1, DUSP22, THBS3, CARD6, USP30, CCP110, SUSD6, SLU7, NDE1, XRCC1,
CLEC4A, FBXO7, LOC253044, PGGHG, GBP2, DLG3, ZFAND6, PUM1, KLHL21, CCDC112, GLG1, NNMT, LZTFL1, ZBTB39, PARD3B, FAM53C, TMSB15B, MRFAP1L1, ZBED3, EIF1, GATA3, HMGN5, KDM6B, FBN2, TRA2A,
BLOC1S6, KIF2C, PLXND1, NIPBL, BHMT, LDOC1, SLC9A6, LAMC1, LINC00260, RALA, CATSPERT, PCAT6, RNF169, KIZ, PMAIP1, ATXN10, MRPS24, ADAM17, HLTF, PAM, JADE1, APEX1, CTTNBP2NL, SAT1, GATAD2B,
ETV3, YIPF5, LMBR1L, DEPP1, MUC5AC, MOSPD2, CTDSP2, IP6K2, SLIT2, GHDC, NEGR1, WDR47, MED25, DDI2, KLHL20, NR3C1, BLMH, GANAB, CRIPT, LOC554206, RGP1, UBE2R2, KCNC2, ATP5F1B, RPS16,
SIPA1L1, SNX33, LINC01094, KCTD3, VEZF1, RAD17, FDFT1, PISD, PLOD1, SIK2, ACTR1B, ATP1B2, ZFP30, ISCU, C17orf100, LGALS3BP, RRM1, C2orf68, DPYSL2, NAPA, SLC25A37, GDE1, CFAP20, ZFYVE1, CATSPERZ,
MED28, CCDC120, INPP5K, FAM13A, RNF111, TRIM49, ANKRD28, PKIG, ZNF467, GGACT, FZD7, ST13, ARL4A, N4BP2L1, CDK19, SERINC3, TFAP2C, LRRC37B, CITED2, ATF5, LCA5, KYNU, RBMX2, KIF1B, SPATA2

Down-regulated or lower (300):
DLX2, SERTAD3, KLF10, DHCR24, FTSJ1, POLR1B, PTGES3, CBX6, DNAH14, HIKESHI, RPL31, FADS3, SYNCRIP, USP14, CSRP1, SET, MSANTD3, UBE2V2, MED20, CABLES2, RMDN3, RPE, CHMP7, DTD2, GORASP2,
MTPAP, PLPP3, EDC3, TOMM70, HSPA14, COG5, PHAX, PFDN2, TM9SF1, ANAPC7, UBE2F, DNTTIP2, ERH, ZNF146, MAD2L1BP, MICU2, UQCRFS1, KIFBP, PNPLA4, NDUFAF1, SMIM15, TOR3A, CC2D1B, PAK1IP1, PPP1CB,
UCHL3, ETFDH, TRNT1, MYNN, TOR1A, AKR1B10, SERBP1, ATP5F1E, ENAH, GNL2, SCAMP3, TAX1BP1, TBCE, SLC25A32, COX20, PSME3, ARCN1, WAPL, UBA5, LRWD1, CATR1, ACTR10, CSRNP1, MAPK1IP1L, ZNF503,
GTF2F2, LOC100420758, TPD52, MRPL19, DYNLL1, MTMR9, TUBB6, RIC8A, TUBGCP4, RASSF3, EPB41L5, PTS, IARS1, LOC93444, FRMD6, UTP15, SCNM1, HOXA1, ZMPSTE24, RPF2, SRR, LOC283045, YAF2, EIF2AK4, HIGD1A,
RUSC1, PNP, PANK1, PLS1, RAB8A, SEC23B, PUS7, ARSJ, RFK, SRSF7, DGKZ, BABAM2, LRRCC1, TERF1, SOCS6, DENND5A, ME2, NOSIP, HMBS, CMTR2, SPAG1, CASC16, PNO1, DDIT4, SLC41A2,
ANKLE2, SLC22A4, SRFBP1, TTPAL, LOC399884, SIGMAR1, SF3B4, COPS8, NUFIP1, PRICKLE1, BFSP2-AS1, SPMAP2, SOWAHC, FAABTP, IK, SEC11C, ECD, ZBED5, COA4, BAG3, KCNJ15, NOAZFP, POLR2K, PPP1R35, JPT1,
NFS1, SLC39A1, MGAT2, PRNP, SAC3D1, SH2B3, MIEF2, SNAI2, PPAT, TRIP12, CCT6A, PNPT1, UBE2A, BAG2, TDRD7, SLC7A5, HDAC1, ERCC3, RAN, CYTL1, PARP2, ICE2, GTF3C6, PGM2, BZW1,
ZNF45, DTNBP1, RALB, PRPS1, LEPROTL1, CAP1, LSM12, HSPA8, MRPL17, HERC4, PRXL2B, RNF144A, TLCD3A, TANC1, RAB1A, NOP10, ZNF600, DYNC1LI1, SEC62, TACR2, AFG3L2, NUDT16L1, NOC3L, ATR, AHR,
UCK2, PSMD12, TTC1, TUBA4A, EIF3J, PIAS3, LINC02381, VDAC3, CD24, ARHGEF18, THBD, ZNF365, PBDC1, RNF114, UAP1, RRP36, RGS19, AP1G1, SNRPG, EDIL3, PRSS21, RAD51D, TMEM41B, DPH3, ITGB1BP1,
NFU1, CIP2A, PRMT5, TENT5A, FAM177A1, DDX27, DOLK, NAA50, LYSMD2, LRIG2, HBD, CANX, PREP, RPUSD3, DUSP14, HSPA2, GNPNAT1, GFPT1, PPP2R2A, LOC100507507, KRT80, L3MBTL2, GPATCH2, LINC00905, FAM114A2,
TMEM185B, PDGFA, ARFGAP3, UMPS, MYD88, RAB10, STK10, OXSR1, RLIG1, LYN, CLIC1, B3GALNT1, AIMP2, DUBR, SEH1L, CHCHD3, DDX18, UBQLN2, AMMECR1, ATG5, EMP1, MRM2, CCT5, RAP2C, DDX1,
GGPS1, LARP7, CYCS, PDCD2, PALS2, NEU4, SLC30A1, DIS3, SRP9, MCRIP2, POLR3E, TAF9, HAT1, RTKN, IRF2BPL, GNA12, CUL2, TRIM44, LSG1, BID, ARAF, EFHD2, GPX8, ALDH18A1, MRPL3
